Organism: Mus musculus
Source: Enrichr library RNAseq Automatic GEO Signatures Mouse
Set type: genes differentially expressed between conditions of a GEO RNA-seq study

Up-regulated or higher (250):
Kcmf1, Uso1, Cers6, Tiparp, Zfas1, Gtf2f1, Manf, Rars1, Per2, Zfp719, Fam53c, Slc7a11, Afg2a, Mthfd1l, Bltp3a, Pdia6, Dusp6, Mtbp, Dnajb11, Ddx31, Cpox, Gadd45g, Tigd2, Dusp4, Hyou1,
Jun, Gars1, Wdr43, Etv5, Dnajb9, Rchy1, Nhlrc3, Hax1, Zfp518b, Slc38a2, Cars1, Tars1, Arid5b, Lsg1, Ino80, Necap2, Sipa1l2, Gpr137b, Pvr, Eif4ebp1, Trib3, Pfkfb3, Gdf15, N4bp1, Xbp1,
Ifrd1, Osbpl6, Slc16a14, Stx5a, Eif2s2, Scpep1, Zranb1, Mtmr3, Arid5a, Cry2, Epc1, Srp68, Atp2a2, Stc2, Ngdn, Ncoa6, Srxn1, Stk40, Ccdc174, Txndc11, Arih2, Ppp1r15b, Gtpbp4, Gadd45a, Tnc,
Asns, Cyb5r1, Vegfa, Noazfp, Adnp2, Clvs1, Zbtb21, Atf4, Zfp623, Zfp639, Snhg16, Epc2, Nfxl1, Mdfic, Mthfd2, Fndc3a, Sstr2, Ferry3, Zfp655, Calr, Rbm15b, Cog3, Pdia4, Hk2, Nmd3,
Cth, Gpt2, Ier2, Foxg1, Ddx10, Ppp1r15a, Btg1, Plk2, Derl1, Mark3, Slc3a2, Sec24d, Alg12, Tmem248, Ddx27, Selenos, Zfp408, Rabggtb, Cflar, Lmo4, Sgk1, Spry2, Fibin, Tlk2, Egr1,
Prpf38b, Siah2, Cited2, Hmox1, Arl5b, Sel1l, Fam184a, Ttc17, Fbxo33, Slc35b1, Spry4, Ddx50, Otub2, Gmeb2, Pck2, Ero1b, Gcc1, Tma16, Bmal1, Gmppb, Hspa5, Prickle1, Jdp2, Errfi1, Sec23b,
Akap8l, Nfx1, Atf3, Rbm33, Xpot, Tbce, Cebpg, Nop14, Rbsn, Erp44, Creld2, Aars1, Clic4, Klf6, Fos, Nars1, Chd2, Rbm39, Syvn1, Acvr1, Spty2d1, Dlc1, Arl14ep, Trim66, Zfp804a,
Myc, Arc, Rasgef1b, Pdia3, Srek1, Slc6a9, Herpud1, Psph, Eprs1, Chac1, Prrc1, Aff1, Cdk2ap2, Cry1, Phf10, Ddit3, Irf2bpl, Nr4a1, Atf6, Nop58, Ccdc134, Nfil3, Smad1, Rassf1, Per1, Bcat1,
Ciart, Sec16a, Piga, Cln8, Aldh18a1, Plcxd2, Nucb2, Lins1, Zfp9, Sh2d3c, Hsp90b1, Spcs3, Tex10, Slc7a5, Smg7, Eif2ak3, Preb, Hspa9, E4f1, Cbx4, Maco1, Ero1a, Gnl3, Sesn2, Fbxo42,
Derl2, Osmr, Utp4, Iars1, Rlf, Setbp1, Sdf2l1, Kat7, Mideas, Atxn2l, Mtmr4, Btbd8, Slc1a4, Serp1, Rhbdd1, Slc7a1, Zfp426, Lars1, Usp36, Zfp61, Shmt2, Arhgef2, Dnajc3, Plpbp

Down-regulated or lower (250):
2810459M11Rik, Aacs, Abcb10, Acaca, Acot1, Actb, Adam19, Adcy5, Adcy6, Agfg2, AI464131, Aif1l, Aldh1l1, Aldoc, Amd1, Amot, Ank, Anp32a, Antxr1, Anxa6, Apc2, Apoe, Armh4, Atl1, Atp1b2,
Atp2b2, Atp5mc3, Atp5mj, B4galt5, Bcl7a, Bicd2, Bri3bp, Cand2, Cbx5, Cbx6, Ccnd2, Cd24a, Cdc42ep2, Celsr1, Cend1, Cenpb, Chd4, Chst15, Coro1a, Cox6b1, Cox7b, Crat, Cspg5, Cst3, Cxxc5,
Dag1, Dbi, Dhcr24, Dicer1, Diras1, Dnal1, Dpysl2, Dynll1, E2f3, Ech1, Ehd3, Eid1, Fabp5, Fam107a, Fam184b, Fasn, Fgfrl1, Fzd9, G3bp2, Gdf11, Glul, Gm14410, Gm15459, Gmpr, Gpr12,
Gprc5b, Gyg1, H3f3a, Hadhb, Hmgcs1, Hnrnph2, Homez, Hpcal4, Hspa1a, Hspa1b, Hspa2, Hspa8, Hsph1, Id4, Idh1, Idi1, Ifngr2, Ift70b, Igdcc4, Igsf8, Inhbb, Insig1, Irgm1, Islr, Itpkb,
Jup, Kcnh3, Kcnj10, Kcnv1, Kif1c, Klhl25, Ldlr, Leprot, Lfng, Lingo3, Lpcat1, Lrrc3, Lrrc75b, Lrrn2, Lrtm2, Ly6e, Lypla1, Magee1, Magee2, Mcf2l, Megf8, Megf9, Mfap2, Mgat3, Mgat5,
Mgll, Mllt6, Mmp14, Mrpl36, Msi1, Msmo1, Mt3, Mtfp1, Mvd, Mxd4, Myadm, Mycl, Myh14, Nacc2, Nat8l, Nefh, Nherf1, Nlgn3, Nol4l, Nrarp, Nrep, Nrp1, Nynrin, Paqr4, Paqr7,
Paqr8, Pbxip1, Pcdhb9, Pcdhgc3, Pcyox1, Pcyox1l, Phb1, Phtf1, Phyhip, Pik3ip1, Plpp3, Plxnb1, Pnma8b, Pnp, Pomgnt2, Ppp1r3c, Prdx1, Prdx2, Prelp, Prr36, Psd2, Ptma, Ptp4a3, Ptprj, Pmp22,
Pygb, Rab31, Ralgds, Raver2, Rbm12, Rdh11, Retreg3, Rnf145, Rprm, Rragd, Rrm1, Rsu1, Rtl8c, Sall2, Scara3, Scd2, Scn2b, Sdhd, Sema6c, Sesn1, Setd7, Sfxn5, Sigmar1, Sirpa, Skp1,
Slc1a3, Smim18, Smim30, Snca, Snn, Acat2, Sptbn2, Sqle, Srebf1, St3gal2, St6gal1, St6galnac5, Stard4, Syt11, Tbr1, Tcaf1, Tceal1, Tent5c, Thrsp, Tlcd3a, Tmem164, TMEM28, Tmem50a, Tmppe, Tmsb4x,
Tnfaip8l3, Tnrc18, Trappc1, Trp53inp1, Tsc22d4, Ttyh1, Ttyh3, Tuba1a, Tuba1b, Tuba1c, Tuba4a, Tubb2a, Tubb3, Tubb4a, Tubb4b, Tubb5, Uhmk1, Unc5a, Uqcrh, Wdr6, Wdr81, Wnt7a, Wnt8b, Wscd2, Zcchc24

Set: Gene-Expression Failure Impairment Rnaseq Tunicamycin 6H GSE159446 1
Study: GSE159446
